BD-60-XA25_0.1uM
Homo sapiens, Harmonizome dataset NIBR DRUG-seq U2OS MoA Box Gene Expression Profiles

Dose=0.1uM, N-[5-(7-chloro-1-propylbenzimidazol-2-yl)pyridin-2-yl]-6-methylpyridin-3-amine (Novartis, 68722459)

Link: https://pubchem.ncbi.nlm.nih.gov/compound/68722459
Set type: drug perturbation
Association: gene-drug perturbation associations by differential expression of gene following drug perturbation
Measurement: gene expression by RNA-seq

Increased expression (11):
MYL6, RPL31, UBE2C, NTMT1, SERP1, RRP7A, ZMPSTE24, METTL17, TGFB1I1, APEX1, UBA1

Decreased expression (1):
- ANAPC11 (anaphase promoting complex subunit 11)
